Organism: Homo sapiens
Source: CM4AI KOLF21J CRISPRi Gene Perturbation Atlas, Harmonizome

Up-regulated genes (263):
ABCA9, ABCG4, ACP7, ADAM12, ADGB, ADGRE3, AHSG, ANKRD1, ARF6, ARHGEF18, ARL4C, ASPG, ASXL1, ATAT1, ATOH7, AZI2, B3GNT8, BEST2, BICC1, BRCA2, C11orf91, C11orf96, C16orf86, C1orf105, C20orf144,
C9orf43, CA14, CABP7, CABS1, CARD9, CASQ1, CCDC157, CCL15, CD22, CD96, CERKL, CKM, CLCNKB, CLEC14A, CLEC18B, CNOT9, COLEC10, COX7A1, COX7B, CPLX4, CPSF4L, CRIPT, CST7, CTDSPL, CTSS,
CUEDC1, CXCL2, CYB5R2, CYP17A1, DAO, DCAF4L1, DGKD, DLEU7, DLX3, DNAI1, DNAJA2, DOC2B, DSG1, EIF2S3B, ERVV-1, ERVW-1, FAM229A, FKBP6, FNDC1, FNDC7, FOXD1, FOXN3, FRG2C, FXYD2, GATA2,
GBA3, GDI1, GFRA1, GIP, GJD3, GLB1L, GLYAT, GSTM2, H4C15, HAMP, HAUS6, HCRTR2, HEATR3, HEATR9, HIGD1C, HLX, HMX2, HOXB1, HRH1, HSD17B1, HSD3B2, HTR1B, HTRA4, ICAM2, ICAM5,
IDO2, IFITM10, IFNK, IFT25, IGDCC3, IL21, ISL1, ISLR2, ITGB1, ITIH2, IZUMO3, KCNA2, KCNE2, KCNE4, KCNRG, KLLN, KLRD1, KRABD4, LAGE3, LAMC1, LAMP3, LHX2, LPCAT4, LPO, LRRC46,
LURAP1L, MAB21L1, MAFA, MAJIN, MAPK11, MARCOL, MEIKIN, MGAM, MGAT4D, MINDY4B, MLC1, MLIP, MRC1, MROH5, MSANTD1, MSANTD5, MTA3, MTM1, MUCL3, MYLK2, MYO1A, NETO1, NPAP1, NPFF, NPNT,
NPPA, NPPC, NPY2R, NRGN, NT5C1B, NXT1, OC90, OPRK1, OR10A2, OR5H1, OR7D2, OVCH1, PABPC1L2A, PARP11, PARP15, PAX5, PCDH12, PCDHA2, PCDHAC2, PCDHGA5, PEAR1, PGM5, PHF24, PHOX2A, PIGZ,
PIRT, PITX2, PLA2G4A, PLA2G4B, POU4F1, PRPH, PRR23A, PSD2, PSG6, PTH2, PTP4A1, RAB18, RBX1, RDH11, RFPL2, RGS22, RIBC1, RMND5B, RNF130, RNF43, RPL24, RTBDN, RTL5, SAMD8, SASH3,
SCART1, SCG2, SCN2B, SERPINB2, SFTPD, SHCBP1L, SHISAL2B, SIX6, SLC35F1, SLC38A10, SLC4A1, SLC6A18, SMPX, SMYD1, SNTN, SPACA5, SPATS2L, SPDYA, SPMIP3, SSBP1, ST18, STAC2, STEAP4, TACC3, TBC1D10C,
TBPL2, TBX10, TCHH, TDRD6, TERB1, TEX55, TMEM100, TMEM61, TMPRSS9, TNNI1, TPRG1, TRPM5, TTC36, UCP1, UGT2A1, UGT2B4, USH1G, USP31, VAMP7, VWA3A, VWA7, WDR73, WNK4, WNT3A, WNT9B,
XKR6, XPO5, ZAP70, ZDHHC7, ZIC4, ZMYND15, ZNF205, ZNF404, ZNF426, ZNF516, ZNF804B, ZNRF2, ZPBP

Silenced gene: COL26A1
